CPC015 A549 24H-protein tyrosine phosphatase inhibitor iv-10.0
Homo sapiens, Enrichr library LINCS L1000 Chem Pert

Set type: genes differentially expressed after treatment with a drug or compound
Resource: https://clue.io/

Up-regulated or higher (37):
- ADAM10 (ADAM metallopeptidase domain 10)
- AK2 (adenylate kinase 2)
- AOX1 (aldehyde oxidase 1)
- ASF1B (anti-silencing function 1B histone chaperone)
- ATF7IP (activating transcription factor 7 interacting protein)
- ATOSB (atos homolog B)
- ATP2B4 (ATPase plasma membrane Ca2+ transporting 4)
- ATXN7L1 (ataxin 7 like 1)
- BBS7 (Bardet-Biedl syndrome 7)
- CASP10 (caspase 10)
- CCNF (cyclin F)
- CD40 (CD40 molecule)
- CD47 (CD47 molecule)
- CLDN7 (claudin 7)
- CLN5 (CLN5 lysosomal BMP synthase)
- CYP2A7 (cytochrome P450 family 2 subfamily A member 7)
- CYP3A7 (cytochrome P450 family 3 subfamily A member 7)
- DVL2 (dishevelled segment polarity protein 2)
- EPHB2 (EPH receptor B2)
- FBXO38 (F-box protein 38)
- FXYD5 (FXYD domain containing ion transport regulator 5)
- G6PC2 (glucose-6-phosphatase catalytic subunit 2)
- GATA3 (GATA binding protein 3)
- GM2A (ganglioside GM2 activator)
- HNF4A (hepatocyte nuclear factor 4 alpha)
- LAMB4 (laminin subunit beta 4)
- NUDT7 (nudix hydrolase 7)
- PLSCR1 (phospholipid scramblase 1)
- QTGAL (queuosine-tRNA galactosyltransferase)
- RFC5 (replication factor C subunit 5)
- SHTN1 (shootin 1)
- SMAD3 (SMAD family member 3)
- SPATA6 (spermatogenesis associated 6)
- STAMBP (STAM binding protein)
- TIPARP (TCDD inducible poly(ADP-ribose) polymerase)
- TRPV6 (transient receptor potential cation channel subfamily V member 6)
- UTP25 (UTP25 small subunit processome component)

Down-regulated or lower (74):
DNTTIP2 ARSD KIR3DL1 ANK2 ARID4B IL13RA1 ANK1 DDX31 IPO9 PRPF18 TAF6 P2RY2 HEY1 ZWINT FUBP1 ASAH1 LSM14A MFNG XK AAK1 GGCX AKAP10 PIGH TAX1BP1 TRPM3
ITGA8 AGO2 NPAS2 JAKMIP2 DNAH3 ATP2B1 AKR7A3 UBE3C CCDC15 IL17RC CCNB1 KIAA0485 JAG2 ZXDC AASS EPB41L3 PPFIBP2 EIF4B DPT ALDH3A2 ARHGEF3 ZSWIM1 AHCYL2 MRPS16 ZXDB
ZNF329 EVI5 ZWILCH HNRNPA3 RELB L1TD1 KATNA1 STX1A GTF2H2B KBTBD2 TICAM1 MTCL1 IL22RA1 ALMS1 IL16 TANC2 TALDO1 COL4A3 JUN SLC27A3 MAGOHB HUS1 ITCH L1CAM
